Cuneatin
Homo sapiens, Enrichr library LINCS L1000 Chem Pert Consensus Sigs

Set type: genes differentially expressed after treatment with a drug or compound
Resource: https://maayanlab.cloud/sigcom-lincs/#/Download

Up-regulated or higher (245):
ACAT1, ACTA2, ADAMDEC1, ADD3, ADM, ADORA3, AEBP1, AK4, AKT3, ALDH18A1, ANP32B, ANXA1, APOBEC3B, ARHGEF9, ARPC1A, ARPP19, ASPN, ATG3, ATP2B4, ATP8B1, BACE2, BEX3, C1QA, C1QB, C3AR1,
CADM1, CALD1, CAST, CCL8, CCNB1, CD163, CD1E, CD4, CD44, CD59, CDCA4, CENPU, CFH, CHGA, CLTB, COL3A1, COPS6, CP, CPS1, CREBL2, CRELD2, CSE1L, CSRP1, CTPS1, CTSK,
CXCL10, CXCL12, CXCL13, CXCL9, CYFIP2, DDX3Y, DEGS1, DEPP1, DHFR, DIO2, DNAJB1, DSP, DTL, DUT, E2F2, ECPAS, EFHD1, EIF1AY, EIF2D, EIF4B, EIF5A, EIF5B, EPB41L3, F12, FABP4,
FAM120A, FBLN1, FBP1, FBXO11, FEN1, FERMT1, FGL2, FIS1, FOSB, FOXG1, FRAT2, FXYD3, FZD10, G3BP1, GAPDH, GIMAP6, GLRX5, GNAQ, GNPTAB, GPNMB, GPR88, GSTO1, GUCY1A1, GZMB, HBD,
HELLS, HMGB2, HNRNPAB, HOXB6, HOXB7, HOXC10, HPRT1, HSD11B2, HSD17B2, IDO1, IFI16, IFITM1, IFNG, IKBKE, INA, INSM1, IPO7, ITGA8, JCHAIN, KDM5D, KLF13, KLF5, KLF9, KRT13, KRT18,
KRT6A, KRT6B, L1CAM, LRRC17, LTA4H, LXN, LYPLA1, MAN1C1, MAOA, MAP7, MARCKS, MBD2, MBP, MCM3, MEIS1, MFAP5, MICAL2, MMP12, MNAT1, MRPL3, MRPS2, MTHFD1, MYT1L, NCALD, NETO2,
NFASC, NME1, NOAZFP, NOX4, NPR3, NRN1, NSA2, NTRK2, NUAK1, NUCKS1, NVL, NXPE4, PBK, PCNA, PCSK1, PDE10A, PDGFRL, PGAM1, PLN, PLPBP, PON2, POP5, POSTN, PPA1, PPP2R5E,
PRB3, PRDX4, PRKACB, PRKAR2B, PTHLH, PXMP2, RAB25, RBM3, REXO2, RGS10, RHCG, RPL36AL, RRM2, RRS1, RSAD2, SELENOP, SEM1, SET, SFPQ, SFRP4, SH3TC1, SIK1, SLC26A2, SMAD1, SMAD2,
SMS, SNRPE, SNRPF, SPARC, SPEN, SPRR3, SSBP1, STK10, SUCLG2, TCIM, TESC, TEX2, TFR2, THBS2, TJP2, TLR4, TM9SF3, TMEM176A, TMEM176B, TMEM255A, TMEM9B, TNFRSF17, TNFRSF21, TOMM20, TPGS2,
TRIM14, TWF1, TXN, TXNDC9, TXNL1, TXNL4A, TYMS, UGP2, UNG, UQCRB, UQCRH, USP9Y, VSIG4, WDR7, WFDC1, XPNPEP1, XPO7, ZBTB16, ZCCHC2, ZNHIT1

Down-regulated or lower (245):
ABCC3, ABHD4, ABHD6, ABLIM1, ACTA1, ACTC1, ACTN2, ADGRG2, ADGRL2, ADO, AGO2, AGR2, AGT, AKAP8L, AKR1C3, ALCAM, ALDH1A2, ANPEP, APBB2, ARMCX6, ASS1, ATF2, ATF3, AZGP1, BIN1,
BLNK, CA2, CALR, CANT1, CAPG, CASP10, CCL20, CCR7, CD1C, CD52, CD69, CDKN1A, CDKN1C, CDR2L, CEACAM6, CEMIP, CERS6, CES1, CFB, CH25H, CHAC1, CHI3L1, CHKA, CHRDL1, CIAPIN1,
CIB1, CKM, CLGN, CLIP2, CLK4, CLPX, COL9A3, COXFA4, CST3, CTSH, CXCL1, CXCL6, CXCL8, CYBRD1, DBI, DDIT3, DES, DGKD, DHCR7, DHRS9, DLK1, DNAJB2, ECM1, EGR2, ELOVL5,
EPB41L1, ESYT1, FABP7, FERMT2, FLNB, FLRT3, FOXO1, G0S2, GAB2, GALNT12, GATA6, GDF15, GLCE, GLRX, GPR37, GPX7, GRB14, GSTP1, GULP1, HIPK3, HMG20B, HMGCS1, HMOX1, HSDL2, HSPA13,
IDI1, IFI30, IFRD1, IMPA2, IRS1, IRS2, ITPR3, JMJD1C, JMJD6, JUP, KCTD14, KDM6A, KIF5C, KLHL41, KLK10, KRT10, LAT2, LCN2, LEF1, LGALS1, LGR4, LGR5, LIMCH1, LMO2, LY86,
MAGED2, MALL, MAP4K4, MAPK8IP3, MB, MDK, ME1, MEF2A, MEF2C, MEX3D, MMP3, MS4A1, MS4A3, MTMR11, MXRA7, MYL1, MYO6, MYOT, NAV3, NEU1, NKX3-1, NMB, NMU, NPY, NRBF2,
NRP1, NT5E, NTS, OLFML2A, OLFML3, OPHN1, OSER1, P3H2, PAK1, PAXBP1, PDLIM4, PDZK1, PEG3, PENK, PIKFYVE, PLAC8, PLBD1, PLIN3, PLSCR3, PLXNB2, PMM2, PNMA2, PPL, PROM1, PSD3,
PTPRE, RAMP1, RASGRP1, RASSF2, RBP1, RGL1, RHBDF1, RHOD, RNF19B, RPS6KA2, RTN2, S100A12, S100A6, S100P, SATB2, SAV1, SC5D, SCGB1D2, SCGB2A1, SERPINB2, SEZ6L2, SLC19A2, SLC7A11, SMC1A, SMPX,
SRC, STAT6, STK26, STK38L, SVIL, TACSTD2, TBC1D9, TCN1, TFF1, TGIF1, TGM2, TIA1, TIAM1, TIPARP, TNC, TNFRSF10B, TNFSF9, TNNC1, TNNC2, TNNI1, TNNI2, TNNT1, TOM1L1, TPD52L1, TPSAB1,
TRIB2, TRIB3, TRMT11, TRPM4, TSPAN8, TTC17, TTC39A, TTN, TUBA4A, TUBB6, TUT4, UBR4, UGCG, USP6NL, VAT1, VCPKMT, VWA1, ZBTB18, ZFP36L1, ZNF468
